Organism: Homo sapiens
Source: Harmonizome dataset CMAP Signatures of Differentially Expressed Genes for Small Molecules
Set type: small molecule perturbation
Association: gene-small molecule associations by differential expression of gene following small molecule perturbation
Measurement: gene expression by microarray

Increased expression (98):
SDF2L1, APOL6, KCNJ5, OSMR, GBP1, DENND3, RELB, ARAP1, CCN1, WIZ, SEMA3B, FGL2, CNR2, ATP2C2, DICER1, APOH, AMT, TRAK1, ZKSCAN1, MAGEB2, C1orf116, AMIGO2, IKZF5, HOXC10, SMAD7,
VASP, DNAJC3, PHF1, RAB36, STK24, IL6, RNF125, ZNF639, IFT122, PHF20, PQBP1, ETV5, RPL10L, CD24, MIA2, CXCL8, HSD17B6, ADRB2, BRWD1, RGS12, UBE4B, TRIO, RUNX1-IT1, ARRB2, TMEM231,
FZR1, FOSL2, BBC3, SAMD4A, SERGEF, BIRC3, AFG2B, TBC1D8, NOX1, PTPRU, ANKLE2, SMAD6, SIDT2, KCNK1, PDE4DIP, GPR107, MYL4, MAK, PPP1R3D, KCTD13, NFKBIB, IKBKE, BIN1, TNFAIP3, SLC7A11,
CPNE7, CXXC4, TMEM50B, PNMA2, THBD, CFLAR, PAWR, SLC11A1, CDKN1A, HERPUD1, CEACAM3, CTNND2, MINK1, HLA-DPA1, PDGFA, HSPA5, PLCD1, PDGFB, RAB3B, TGFB2, CCT6B, MST1L, STBD1

Decreased expression (97):
ABCA3 ABTB2 ACADS ADAMTS5 ALKBH4 ANOS1 ARMCX2 ATF7IP2 ATP10D B3GNT2 BAK1 BATF3 BTF3P12 CAPN5 CENPO CFAP44 CHST2 CISH CLDN11 CSRNP3 CXCL3 CYP26B1 CYP27A1 CYREN DAPP1
DDN DHX57 DTX4 DZANK1 E2F8 EEF2KMT ENTPD3 FAM86C1P FOXC1 FUZ GLT8D2 GMEB1 GRAMD1B GTF2H2B GUCY1A1 HDAC7 HOXA6 IGFBP2 IL11RA KBTBD4 KIAA0753 KIF13B KLHL26 MAD1L1 MYOZ3
NACA2 NCBP3 NPY1R OAS3 OR7E47P PC PCTP PGAP6 PLA2G7 PLCB3 PLD3 PTGFR RAB3A RGCC RIN1 RNF2 RNPEPL1 SCG2 SCGB2A2 SCML2 SELENBP1 SERPIND1 SLC25A40 SLC35F6 SMA4
SMARCAL1 SPAG4 SPTLC3 SYNPO TAGLN TIMM50 TMEM209 TMOD3 TRAF6 TRAPPC11 TRIM66 TRPV1 TSC22D4 TSKU TSPAN8 VPS33A WDR18 XPNPEP3 ZBTB48 ZNF571 ZNF668 ZNF862

Gene set: amitriptyline-6353
